# ALDOA

Organism: Homo sapiens
Source: Harmonizome dataset CM4AI KOLF21J CRISPRi Gene Perturbation Atlas
Set type: gene perturbation
Association: gene-gene perturbation associations by differential expression of gene A following perturbation of gene B
Measurement: gene expression by RNA-seq

aldolase A, fructose-bisphosphate. The protein encoded by this gene, Aldolase A (fructose-bisphosphate aldolase), is a glycolytic enzyme that catalyzes the reversible conversion of fructose-1,6-bisphosphate to glyceraldehyde 3-phosphate and dihydroxyacetone phosphate. Three aldolase isozymes (A, B, and C), encoded by three different genes, are differentially expressed during development. Aldolase A is found in the developing embryo and is produced in even greater amounts in adult muscle. Aldolase A expression is repressed in adult liver, kidney and intestine and similar to aldolase C levels in brain and other nervous tissue. Aldolase A deficiency has been associated with myopathy and hemolytic anemia. Alternative splicing and alternative promoter usage results in multiple transcript variants. Related pseudogenes have been identified on chromosomes 3 and 10. [provided by RefSeq, Aug 2011] (NCBI Entrez Gene Database, 226)

Increased expression (310):
WEE2, OR2AG1, BMP8B, DMRTC1B, MSC, SLC30A2, GRIA2, FAM86B2, MYCT1, TAL2, PECAM1, ZNF181, ZNF184, CA1, TRIM77, SH2D5, PDZD9, ZBTB47, CFHR3, COX4I2, ABCC9, SLC6A1, UCN, CILP2, CDH9,
IGFL4, CELF6, TSGA13, SERPINE3, SMARCD3, CCNB3, DRICH1, FAM221B, CXCL1, RGL4, ADH6, PRDM16, CAPS, RASSF1, ATG4A, OVCH2, SPX, RNF39, ITIH6, ITIH2, SERTM1, TDO2, SLC10A4, SLC10A6, GRIN2C,
ACSL6, DAAM2, CA9, PTGER3, CACNG1, TDRD1, TDRD9, RGPD4, SMC1B, DPPA5, TMEM82, SHE, COPZ2, SPINK14, NAA11, LBX2, CLCF1, FAM3D, FAM240C, FKBPL, FKBP7, VGLL1, BNC1, PLN, SEMA4F,
MTF2, STX19, FMO3, LMNTD2, IQCF3, ARMC3, IMPG1, BST1, AVPR1B, ELFN1, ARSL, LINC02560, NOTCH2NLB, SPMIP3, H2BC8, GNG5B, ACP7, CLTRN, SERTM2, H3C4, DEFB131A, CPHXL, VEGFD, PLAAT4, DNAAF4,
PARVG, LTB, HAL, TMEM233, CIDEB, CATSPERD, GAST, CD44, BBS5, IFIT2, RHOXF2, PCDHA6, SYNJ1, TM6SF2, TMEM229A, EFHB, DNAI1, MSX2, TMEM17, SCRT2, OR10AG1, FMR1NB, CAPN8, C3, SLC10A1,
CLDN22, CLDN23, S100G, PIWIL2, C1QTNF7, C1QTNF2, SCIMP, RSPH14, GGACT, CPED1, STAB2, FAM163A, TLL1, ZNF628, SLC32A1, SLC52A1, CYS1, GABRR3, ODF1, ENTPD2, HCK, ISLR, CHI3L2, SLC45A1, CDHR4,
CTAGE4, HHATL, C8orf58, MORC1, HKDC1, EBF4, ITGBL1, TSNAXIP1, ARHGAP20, NIM1K, MRLN, NLRC5, HSD17B13, GRK7, PIH1D2, P2RX2, WBP4, HIGD2B, CSF1R, LRRC25, MYLK2, ORM2, RIN2, AHRR, PCDH20,
ADAM12, LMX1B, SYT3, LIF, SLC36A2, B9D2, CTSF, CRHBP, ZEB1, TEX11, ZNF841, KLK4, PTPN20, SLCO2B1, ITGA8, ABCB1, MAT1A, CD200R1, TSLIG3C, HTR1B, NRP1, UPK1B, ANKRD1, POTEI, KIF19,
LMO2, DCST2, OR6B1, PTGDS, KIF4B, ABRA, PRSS50, ZMYND10, ARMCX6, CDCP2, ADRA1B, REEP6, C4orf33, FRMPD1, NPAS4, IFITM10, ANGPTL4, VWC2L, KCNK13, DEFB134, CD38, OR9Q1, MFSD6L, SMCO2, RNASEL,
KCNJ12, RNASE6, CPZ, TLDC2, MPZL2, CHRFAM7A, GNG3, SPDEF, EYA2, RORC, CD34, GRM1, YAF2, ARHGAP33, BAIAP2, RTL10, WHAMM, DDIAS, SFR1, NIN, SYNE1, KAT2B, ZNF470, CTNNBIP1, COL4A1,
DNAJB9, NKAP, LSM10, SESN2, SAP18, NAGLU, VMAC, CLEC2D, CNOT6, ACP3, CLDN1, RPL9, ZNF274, PLD1, MRPS18C, OCLN, KRT8, TBXAS1, SASH1, CEBPB, ZFTRAF1, AXIN2, TCEANC, GFRA2, TEX22,
COMMD8, ASPNAT, WFDC3, ARHGEF25, MPND, SLC16A12, LYN, NTPCR, RPL18A, STX4, XYLB, BCL7B, DNM1, DNAJC3, TFAM, IP6K1, DERL2, ZBTB39, AKT3, P4HA3, NTS, PEDS1, MLF2, INSIG1, SDCBP,
RPL5, RPS11, SESTD1, RAB11FIP1, SCAMP2, PARVA, KCNS3, ANKRD36, YTHDF2, ARHGAP44

Decreased expression (141):
- SNX22 (sorting nexin 22)
- MX2 (MX dynamin like GTPase 2)
- TMEM230 (transmembrane protein 230)
- PRKCD (protein kinase C delta)
- SERPINI1 (serpin family I member 1)
- PAFAH2 (platelet activating factor acetylhydrolase 2)
- NNAT (neuronatin)
- NBPF19 (NBPF member 19)
- LRRC45 (leucine rich repeat containing 45)
- PEX19 (peroxisomal biogenesis factor 19)
- SYNDIG1L (synapse differentiation inducing 1 like)
- CRIP2 (cysteine rich protein 2)
- EHBP1L1 (EH domain binding protein 1 like 1)
- IFI6 (interferon alpha inducible protein 6)
- IGFBP6 (insulin like growth factor binding protein 6)
- DCHS2 (dachsous cadherin-related 2)
- NPIPB12 (nuclear pore complex interacting protein family member B12)
- BTBD17 (BTB domain containing 17)
- DNAH6 (dynein axonemal heavy chain 6)
- MST1R (macrophage stimulating 1 receptor)
- INPP5J (inositol polyphosphate-5-phosphatase J)
- GLRA1 (glycine receptor alpha 1)
- ADRA1D (adrenoceptor alpha 1D)
- FAM194C (family with sequence similarity 194 member C)
- SLC15A2 (solute carrier family 15 member 2)
- PLPP7 (phospholipid phosphatase 7 (inactive))
- ATOSB (atos homolog B)
- SLC2A4 (solute carrier family 2 member 4)
- PPP2R2C (protein phosphatase 2 regulatory subunit Bgamma)
- ARMC5 (armadillo repeat containing 5)
- OPLAH (5-oxoprolinase, ATP-hydrolysing)
- LINC02798 (long independently transcribed non-coding RNA 2798)
- OR1F1 (olfactory receptor family 1 subfamily F member 1)
- EXO5 (exonuclease 5)
- NXPH3 (neurexophilin 3)
- CDNF (cerebral dopamine neurotrophic factor)
- SOX10 (SRY-box transcription factor 10)
- ZBTB42 (zinc finger and BTB domain containing 42)
- PTAFR (platelet activating factor receptor)
- ZNF214 (zinc finger protein 214)
- DIABLO (diablo IAP-binding mitochondrial protein)
- MATN1 (matrilin 1)
- DENND2D (DENN domain containing 2D)
- IP6K3 (inositol hexakisphosphate kinase 3)
- SMAD9 (SMAD family member 9)
- ITGAM (integrin subunit alpha M)
- DCLK3 (doublecortin like kinase 3)
- RAI1 (retinoic acid induced 1)
- MYLK3 (myosin light chain kinase 3)
- CHST2 (carbohydrate sulfotransferase 2)
- NTN5 (netrin 5)
- PLD6 (phospholipase D family member 6)
- FOS (Fos proto-oncogene, AP-1 transcription factor subunit)
- SNX32 (sorting nexin 32)
- TMEM209 (transmembrane protein 209)
- FIGNL2 (fidgetin like 2)
- NRXN2 (neurexin 2)
- PROCR (protein C receptor)
- PCSK9 (proprotein convertase subtilisin/kexin type 9)
- ARPIN (actin related protein 2/3 complex inhibitor)
- FAABTP (fatty acid amide binding transmembrane protein)
- ZNF416 (zinc finger protein 416)
- BOD1L1 (biorientation of chromosomes in cell division 1 like 1)
- MTFR2 (mitochondrial fission regulator 2)
- NKD1 (NKD inhibitor of Wnt signaling pathway 1)
- CMTM8 (CKLF like MARVEL transmembrane domain containing 8)
- CHST12 (carbohydrate sulfotransferase 12)
- GCNA (germ cell nuclear acidic peptidase)
- SLC2A8 (solute carrier family 2 member 8)
- B4GALT6 (beta-1,4-galactosyltransferase 6)
- CTPS2 (CTP synthase 2)
- SFPQ (splicing factor proline and glutamine rich)
- UBE2E1 (ubiquitin conjugating enzyme E2 E1)
- PDIK1L (PDLIM1 interacting kinase 1 like)
- YJEFN3 (YjeF N-terminal domain containing 3)
- PAQR5 (progestin and adipoQ receptor family member 5)
- PROSER3 (proline and serine rich 3)
- EVI5L (ecotropic viral integration site 5 like)
- ERC1 (ELKS/RAB6-interacting/CAST family member 1)
- NR6A1 (nuclear receptor subfamily 6 group A member 1)
- PLCB3 (phospholipase C beta 3)
- MAP1S (microtubule associated protein 1S)
- EMC4 (ER membrane protein complex subunit 4)
- PABIR1 (PP2A Aalpha (PPP2R1A) and B55A (PPP2R2A) interacting phosphatase regulator 1)
- MANF (mesencephalic astrocyte derived neurotrophic factor)
- EIPR1 (EARP complex and GARP complex interacting protein 1)
- YWHAQ (tyrosine 3-monooxygenase/tryptophan 5-monooxygenase activation protein theta)
- VMP1 (vacuole membrane protein 1)
- MARCHF5 (membrane associated ring-CH-type finger 5)
- NLN (neurolysin)
- SH2B1 (SH2B adaptor protein 1)
- MOCS1 (molybdenum cofactor synthesis 1)
- ARMCX5 (armadillo repeat containing X-linked 5)
- ZNF777 (zinc finger protein 777)
- PRKAR2A (protein kinase cAMP-dependent type II regulatory subunit alpha)
- C8orf76 (chromosome 8 open reading frame 76)
- YJU2B (YJU2 splicing factor homolog B)
- BET1L (Bet1 golgi vesicular membrane trafficking protein like)
- BABAM2 (BRISC and BRCA1 A complex member 2)
- MTARC1 (mitochondrial amidoxime reducing component 1)
- MRPS18A (mitochondrial ribosomal protein S18A)
- FUCA1 (alpha-L-fucosidase 1)
- RILPL2 (Rab interacting lysosomal protein like 2)
- HDAC9 (histone deacetylase 9)
- STX6 (syntaxin 6)
- CDK5RAP3 (CDK5 regulatory subunit associated protein 3)
- RASSF2 (Ras association domain family member 2)
- CDKL3 (cyclin dependent kinase like 3)
- WDR89 (WD repeat domain 89)
- PAM (peptidylglycine alpha-amidating monooxygenase)
- ZNF334 (zinc finger protein 334)
- ZBED4 (zinc finger BED-type containing 4)
- RELL2 (RELT like 2)
- RECQL5 (RecQ like helicase 5)
- NEK10 (NIMA related kinase 10)
- BANP (BTG3 associated nuclear protein)
- DECR2 (2,4-dienoyl-CoA reductase 2)
- CXCL5 (C-X-C motif chemokine ligand 5)
- TMEM150C (transmembrane protein 150C)
- TNXB (tenascin XB)
- GDAP1 (ganglioside induced differentiation associated protein 1)
- MALL (mal, T cell differentiation protein like)
- MAPRE3 (microtubule associated protein RP/EB family member 3)
- ZNF513 (zinc finger protein 513)
- SAMD13 (sterile alpha motif domain containing 13)
- PPFIA3 (PPFI scaffold protein A3)
- PPM1L (protein phosphatase, Mg2+/Mn2+ dependent 1L)
- PNPLA6 (patatin like domain 6, lysophospholipase)
- CYRIB (CYFIP related Rac1 interactor B)
- FBRSL1 (fibrosin like 1)
- RNF5 (ring finger protein 5)
- FHIT (fragile histidine triad diadenosine triphosphatase)
- GIPC1 (GIPC PDZ domain containing family member 1)
- EXOC3 (exocyst complex component 3)
- FAM124A (family with sequence similarity 124 member A)
- UBE2N (ubiquitin conjugating enzyme E2 N)
- NOSIP (nitric oxide synthase interacting protein)
- COPS9 (COP9 signalosome subunit 9)
- BBS4 (Bardet-Biedl syndrome 4)
- PMM1 (phosphomannomutase 1)
- C17orf67 (chromosome 17 open reading frame 67)
